SARS-CoV_96Hour_23935999_GSE47961
Homo sapiens, Harmonizome dataset GEO Signatures of Differentially Expressed Genes for Viral Infections

Study: GSE47961
Link: http://www.ncbi.nlm.nih.gov/geo/query/acc.cgi?acc=GSE47961
Set type: virus perturbation
Association: gene-virus associations by differential expression of gene following viral infection
Measurement: gene expression by microarray

Increased expression (300):
OAS1, NUPR1, ISG20, IFIT1, FOS, IFI44L, IFI44, IFIT3, ARAP2, ISG15, ALG10B, MX1, BTN3A2, IFI6, TOR1B, PNPT1, GTF2H2B, MMAA, FDPS, ATP11C, ZNF333, BANK1, ZFAND5, IFIT5, XAF1,
SP110, IFI35, DENR, TUSC1, HCAR3, PLSCR1, SLC39A8, RAB35, FAF2, BTN3A1, DENND5A, PSMB9, CD58, ZFP36, RAB5A, LYSMD2, EMC9, OAS3, RNF213, HLA-C, CD55, KDELR2, DTX3L, DHX58, IFITM1,
TOB1, TBC1D10A, IFITM2, DDIT4, TBC1D12, NFKBIA, TLR1, CEACAM1, FAR1, TNKS2, BIRC3, IFI27L1, PRELID3B, TMEM140, CDC23, KDM5C, PARP12, SLFN12, SCD, DDX60L, TMTC2, PCGF6, INAVA, UBE2L6, TAP1,
CYP1B1, PPM1D, FBXL12, ZNF121, PSMD5, HSH2D, ARRDC2, LOC100507217, IFI16, IP6K3, PSME2, IFIH1, EIF2AK2, TNFAIP2, IL1R1, MYD88, ANAPC10, STARD4, TLR3, GMPR, BATF2, TMEM11, ZNF618, GIMAP2, USP46,
IFIT2, HSD11B1, GBP4, RNF122, NMT1, ACAT2, EZH2, CYP51A1, NDUFAF1, HLA-F, ST3GAL1, ADGRF1, TMEM184C, DDX60, SLC15A3, STAT1, HS3ST1, SAMD9L, PARP14, EIF5, TMBIM1, HERC5, TRAPPC2B, STIM1, PARP9,
IFITM3, ADAM10, IRF7, SLC16A14, SMU1, PDK1, SHC2, SKA2, HLA-E, SHISA5, PHF21A, DDX5, B2M, YES1, EAF2, MCL1, DR1, MIER2, NLRC5, ZW10, HDX, CSTF1, IFITM4P, MIS12, USP30-AS1,
AP1G1, MCM8, SLC71A1, ERV3-2, CFHR4, SRRD, RELB, MAP3K10, IRS2, FAM20B, PKN2, PAX9, MVD, ETS2, CASP1, LDLR, LPXN, TMEM209, C1orf198, CD68, TEX30, SRFBP1, LATS2, PRDM1, RLF,
PML, GNL3, CDC25B, OASL, ELL2, YRDC, ADAM17, FOSL2, GID4, HES1, ADAR, SLC25A52, SLC30A1, TMEM41B, PGBD3, PARP8, MSMO1, SPDEF, DISP1, WDR48, PCDH1, TENT5A, USP41P, TTC39B, HYOU1,
GGPS1, ACSL3, SAMD8, PHF11, TBK1, PLEK2, RAB30, EEF1E1, IER2, TRIM14, FUT4, FAS, CCDC86, CFL2, CCDC90B, ZNF8, ZNF222, SPATS2L, WAPL, UGCG, C4B, CXADR, RASSF4, ZC3HAV1, VPS18,
SECTM1, CFI, UBE2D3, RNF111, CLIC1, ZUP1, APAF1, ZNF140, ZNF404, PLK2, MTMR9, SNX14, TMEM198, ARL5B, MTRNR2L6, SAV1, HDAC2, SIN3A, DCP1A, UBC, ACY3, DNAJC28, BST2, USP18, AP4E1,
UTP6, QTRT2, HLA-A, CMAS, TTYH3, ERCC6L, HOMER1, MFSD11, MIA2, TCF12, NOC3L, HLA-H, SMAD5-AS1, APOL3, TIGD2, EGR1, LINC00470, PLEKHA4, PIGM, MAN2B2, EDEM3, SNX5, C21orf91, UBE2MP1, ZNF561,
LYAR, ARID5B, ZC3H12A, POGLUT2, OAS2, TMEM79, A4GALT, PCMT1, EIF1AD, GNA13, NMI, TDRD7, SCARB2, PTP4A2, IL18R1, EP300, CYBC1, SNX9, LAG3, OPTN, AK4, FCF1, TRAPPC3, PSMA6, ZCCHC2

Decreased expression (300):
FFAR1, DDB1, CHP1, ZDHHC23, MKRN7P, ADGRA3, VPS4B, PA2G4, SECISBP2, ZNF483, KMT5B, AKR7A2, CLK4, AKR7A2P1, CMPK1, CYP20A1, PARVA, RGPD6, TMA7, LOC100506990, LOC100287015, NMNAT1, H3C1, DERA, HSD17B12,
GRAMD1C, GPN3, ST13, ARB2A, BTBD8, ANP32A-IT1, CECR7, SLC22A15, ARMC6, IYD, LOC100130433, PSD3, MARS1, RTN3, FLVCR1-DT, ENDOG, AKR7A3, RNF128, OSBPL6, ARL1, CSTF2T, DPY19L2P3, VTI1B, NDUFB6, MINDY2,
IL18, ANAPC4, DDX6, CMTM4, PRSS12, LOC100233156, TRUB2, GALNT11, PYCR2, PRKAB2, ZBTB41, TTC3, PTGR2, VPS41, COX7A2, GGNBP2, CUL5, TRIQK, SLC22A23, TRIM2, PANX2, ARL6IP1, HMGB2, C9orf78, KIAA1191,
TMEM242, CAT, CSTF3, BTBD7, MOB1A, LRRC37BP1, ST3GAL5, NT5DC2, UBR5, NDUFB8, FLJ36840, VPS13B, LINC01963, KLHL12, INKA2, STRBP, ZBED8L, EPS15, AQP4, SETD4, FBXO27, LOC221272, BRI3, SPON2, COPA,
OTUD3, FBXO33, TRIM13, MGST3, SATB1, GARS1, PREPL, TALDO1, FAM120B, TBC1D8B, ARID1B, NDUFAB1, EPC2, SUMF1, SNX24, BMF, PDCD6IP, CCNI, KIF21A, ERVH-3, PHPT1, ATPSCKMT, TMT1A, ACAT1, JAM3,
ZNF33A, DBT, NUDT22, PARK7, WASHC3, GPAM, FBXO11, FAM50B, TBC1D9, ANKZF1, RARRES2, HDLBP, AGL, RBM20, COPS9, TOP2B, MIR600HG, UBAC1, PCDH19, HSD11B1L, SLC71A2, BCCIP, IGIP, FABP6, DPM1,
IST1, SMARCE1, LNPK, LOC100507053, SLC20A2, AMZ2P1, GNAQ, NAA35, CNTN1, PLA2G12A, PPP1R3F, GGT6, MPC2, ACYP2, RCN2, GNPDA2, FAM184A, DNAJC3-DT, KIAA0232, NMT2, ZNF607, PPP2CB, RDH14, STX12, EXOC4,
FLJ21408, EVPL, TXNRD3, CLN5, TOB1-AS1, MIMS2, RPL32P3, SLC25A38, SOX2-OT, SUPT7L, OGDH, LOC644656, BAALC, CCDC91, MRPL48, RB1CC1, PPCDC, RPS6KA1, ZNF436-AS1, LOC641746, BPHL, USP45, LOC100132167, SPAG7, VDAC2,
LRRC37A2, ABI2, NIN, PMS1, PDCL3, KCNQ1DN, LOC389831, PUM1, GABARAPL3, PIGU, MKRN2, SNX29P2, MIA, PHYH, GORASP1, MSRA, FAM27E3, NAAA, UBE2E1, DLAT, PPP1R12A, DDX46, MMS19, SIRT4, ZNF706,
SCRN1, LOC100506473, PDRG1, ABCA5, MBOAT2, DIDO1, FBXO17, PIR, FLNC, PDCD2, RCOR2, ANKMY2, TMEM218, STXBP4, SERF2, CNIH3, KIF16B, CLK1, SBDS, ZNF721, ZNF506, FAM133CP, PLEKHG4B, LRCOL1, MICA,
RPL6, PEPD, NDUFA8, MYLIP, ZNF230, DLEU1, METTL2B, WNT7A, TARDBP, RABEP1, RAB40B, RPF2, MEAF6, PEX11B, UACA, DRAM2, ZNF785, JAK1, PAIP2B, SEC62, COQ7, HOOK3, MRPL53, FMN1, WNT6,
AKT3, ZNF91, THAP6, WSB2, ARHGEF28, TXNL4A, C14orf119, CCDC28A, OR7E5P, WASHC2C, HMGB1, DCAKD, ROCK1, XPNPEP3, GNPAT, NOA1, LAMP2, ZNF622, DNAJC9, RPS7P5, NDUFAF8, ZKSCAN4, RRAGA, MRNIP, SPEN-AS1
